# CPC006 A549 6H-evodiamine-10.0

Organism: Homo sapiens
Source: Enrichr library LINCS L1000 Chem Pert
Set type: genes differentially expressed after treatment with a drug or compound
Resource: https://clue.io/

Up-regulated or higher (24):
- AIMP2 (aminoacyl tRNA synthetase complex interacting multifunctional protein 2)
- CRLF2 (cytokine receptor like factor 2)
- EIF2B3 (eukaryotic translation initiation factor 2B subunit gamma)
- TFDP1 (transcription factor Dp-1)
- SH3BP5 (SH3 domain binding protein 5)
- CDC5L (cell division cycle 5 like)
- ADH7 (alcohol dehydrogenase 7 (class IV), mu or sigma polypeptide)
- COMT (catechol-O-methyltransferase)
- HLF (HLF transcription factor, PAR bZIP family member)
- PRKAR1B (protein kinase cAMP-dependent type I regulatory subunit beta)
- ABCC8 (ATP binding cassette subfamily C member 8)
- RASGRF1 (Ras protein specific guanine nucleotide releasing factor 1)
- CACNB1 (calcium voltage-gated channel auxiliary subunit beta 1)
- CAPN10 (calpain 10)
- IL6ST (interleukin 6 cytokine family signal transducer)
- NOL3 (nucleolar protein 3)
- XBP1 (X-box binding protein 1)
- PSMB10 (proteasome 20S subunit beta 10)
- CROCC (ciliary rootlet coiled-coil, rootletin)
- CUL4B (cullin 4B)
- CCR1 (C-C motif chemokine receptor 1)
- ARHGAP25 (Rho GTPase activating protein 25)
- ABCC6 (ATP binding cassette subfamily C member 6)
- CYP3A43 (cytochrome P450 family 3 subfamily A member 43)

Down-regulated or lower (19):
- CASP10 (caspase 10)
- INTS9 (integrator complex subunit 9)
- GAPDH (glyceraldehyde-3-phosphate dehydrogenase)
- ZNF862 (zinc finger protein 862)
- CALY (calcyon neuron specific vesicular protein)
- AKAP9 (A-kinase anchoring protein 9)
- ITGA2B (integrin subunit alpha 2b)
- KRT31 (keratin 31)
- ZNF821 (zinc finger protein 821)
- KLHL35 (kelch like family member 35)
- PAGR1 (PAXIP1 associated glutamate rich protein 1)
- PTPRC (protein tyrosine phosphatase receptor type C)
- DKFZP434A062 (uncharacterized LOC26102)
- GID8 (GID complex subunit 8 homolog)
- ALDH6A1 (aldehyde dehydrogenase 6 family member A1)
- ZNF83 (zinc finger protein 83)
- FKBP1A (FKBP prolyl isomerase 1A)
- AASS (aminoadipate-semialdehyde synthase)
- CCKBR (cholecystokinin B receptor)
